CRCGN010_HEPG2_24H:D02
Homo sapiens, Harmonizome dataset Carcinogenome Chemical Perturbation Carcinogenicity Signatures

hexylresorcinol 20.1 um perturbation at 24 h in HEPG2 (Carcinogenome)

Set type: small molecule perturbation
Association: gene-small molecule perturbation associations by differential expression of gene following small molecule perturbation
Measurement: gene expression by L1000 assay

Increased expression (63):
- PPARG (peroxisome proliferator activated receptor gamma)
- MEST (mesoderm specific transcript)
- PMM2 (phosphomannomutase 2)
- EGF (epidermal growth factor)
- E2F2 (E2F transcription factor 2)
- TIMM17B (translocase of inner mitochondrial membrane 17B)
- STK10 (serine/threonine kinase 10)
- CYCS (cytochrome c, somatic)
- FOXO4 (forkhead box O4)
- MLLT11 (MLLT11 transcription factor 7 cofactor)
- GSTZ1 (glutathione S-transferase zeta 1)
- MAP7 (microtubule associated protein 7)
- PACSIN3 (protein kinase C and casein kinase substrate in neurons 3)
- PLSCR1 (phospholipid scramblase 1)
- GPER1 (G protein-coupled estrogen receptor 1)
- ETS1 (ETS proto-oncogene 1, transcription factor)
- PRKCH (protein kinase C eta)
- LPAR2 (lysophosphatidic acid receptor 2)
- RRS1 (regulator of ribosome synthesis 1)
- SOCS2 (suppressor of cytokine signaling 2)
- TIAM1 (TIAM Rac1 associated GEF 1)
- HLA-DMA (major histocompatibility complex, class II, DM alpha)
- H2BC12 (H2B clustered histone 12)
- IKBKE (inhibitor of nuclear factor kappa B kinase subunit epsilon)
- ADGRD2 (adhesion G protein-coupled receptor D2)
- CCNA1 (cyclin A1)
- GPATCH8 (G-patch domain containing 8)
- EPHA3 (EPH receptor A3)
- DCUN1D4 (defective in cullin neddylation 1 domain containing 4)
- DMTF1 (cyclin D binding myb like transcription factor 1)
- SCYL3 (SCY1 like pseudokinase 3)
- NDUFA10 (NADH:ubiquinone oxidoreductase subunit A10)
- H2BC3 (H2B clustered histone 3)
- FGF14 (fibroblast growth factor 14)
- FAM110D (family with sequence similarity 110 member D)
- OGN (osteoglycin)
- CNPY4 (canopy FGF signaling regulator 4)
- FABP2 (fatty acid binding protein 2)
- SCFD1 (sec1 family domain containing 1)
- SLC22A6 (solute carrier family 22 member 6)
- GPR25 (G protein-coupled receptor 25)
- ZNF37A (zinc finger protein 37A)
- SLC27A6 (solute carrier family 27 member 6)
- ARMC6 (armadillo repeat containing 6)
- ELAVL3 (ELAV like RNA binding protein 3)
- LHFPL6 (LHFPL tetraspan subfamily member 6)
- LRRC31 (leucine rich repeat containing 31)
- FRRS1L (ferric chelate reductase 1 like)
- JADE2 (jade family PHD finger 2)
- MROH9 (maestro heat like repeat family member 9)
- SEC14L4 (SEC14 like lipid binding 4)
- SOX30 (SRY-box transcription factor 30)
- SLCO5A1 (solute carrier organic anion transporter family member 5A1)
- ATP1B4 (ATPase Na+/K+ transporting family member beta 4)
- CDH12 (cadherin 12)
- TAB1 (TGF-beta activated kinase 1 (MAP3K7) binding protein 1)
- GPR162 (G protein-coupled receptor 162)
- ZIC4 (Zic family zinc finger 4)
- GPR85 (G protein-coupled receptor 85)
- SLC5A12 (solute carrier family 5 member 12)
- ANKS1B (ankyrin repeat and sterile alpha motif domain containing 1B)
- MCF2L2 (MCF.2 cell line derived transforming sequence-like 2)
- ATP6V1E1 (ATPase H+ transporting V1 subunit E1)

Decreased expression (26):
ZNF586, PCNA, GOLT1B, HERPUD1, CCNB2, TRIB3, CCDC86, LOC124907782, FGFR4, SCCPDH, NRIP1, SLC35F2, EIF5, C5, FBXL12, EDEM1, GNAS, TLR4, YTHDF1, PROS1, WASHC4, TLCD3A, NLRP4, PRAF2, HIF1A,
HP1BP3
